GSE232631_0_v_2_brca2_mouse
Mus musculus (genes given as human orthologs), Harmonizome dataset RummaGEO Gene Perturbation Signatures

mammary epithelium basal cells wildtype bio rep strain mmtvcre brca2(fl/fl) trp53(fl/+) wt vs mammary epithelium luminal progenitors mmtvcre/brca2/trp53 knockdown bio rep strain mmtvcre brca2(fl/fl) trp53(fl/+) (lp) brca2ko (RummaGEO, )

Study: GSE232631
Link: https://rummageo.com/term-search?q=GSE232631
Set type: gene perturbation
Association: gene-gene perturbation associations by differential expression of genes across RNA-seq samples from NCBI GEO
Measurement: gene expression by RNA-seq

Increased expression (1438):
AAAS, AASS, ABCB8, ABCD1, ABCD3, ABCG1, ABHD11, ABHD14B, ABHD17C, ACAA1, ACAA2, ACAD9, ACADL, ACADS, ACOD1, ACOT11, ACSBG1, ACSF3, ACSL1, ACSS1, ADAMTS15, ADAMTS8, ADAP1, ADCY2, ADGRE5,
ADGRF1, ADIG, ADISSP, ADTRP, AFAP1L1, AGT, AGXT, AGXT2, AIFM1, AIFM3, AKIP1, AKR1A1, AKTIP, ALAD, ALCAM, ALDH1A3, ALDH5A1, ALDOC, ALOX5AP, ALS2CL, AMMECR1, AMT, ANGPT1, ANKLE1, ANKRD22,
ANKRD33B, ANLN, ANO9, ANPEP, ANXA1, ANXA3, ANXA9, AP1G2, AP1M2, AP1S1, APH1A, APLN, APOBEC2, APOOL, AQP5, AREG, ARFGEF3, ARHGAP11A, ARHGAP19, ARHGAP26, ARHGAP27, ARHGAP6, ARHGEF10L, ARHGEF16, ARHGEF38,
ARMC10, ARPC1B, ARRDC1, ASF1B, ASIP, ASL, ASPM, ASPRV1, ASRGL1, ASTN2, ATG13, ATP10B, ATP11A, ATP12A, ATP13A4, ATP13A5, ATP1B1, ATP2B2, ATP6V0A4, ATP6V0E2, ATP6V1B1, ATP6V1B2, ATP6V1C2, ATP6V1D, ATP6V1G1,
ATP8A2, AUNIP, AURKA, AURKB, B2M, B3GALT5, B3GNT3, B4GALNT1, B4GALT3, BARD1, BARX2, BASP1, BBOX1, BCL11A, BCL11B, BCL2L1, BCL2L14, BCL2L15, BDH1, BDKRB1, BEND5, BEND7, BEX2, BEX4, BHLHA15,
BICDL1, BICDL2, BIK, BIRC5, BLNK, BNIP5, BNIPL, BPIFB1, BRCA1, BRMS1, BSPRY, BST2, BTBD3, BTC, BTN1A1, BTN2A2, BUB1, BUB1B, C10orf90, C11orf52, C15orf62, C16orf89, C1orf115, C1orf116, C1orf210,
C1orf226, C1QTNF1, C3orf52, C6orf132, C9orf50, CA2, CA6, CAB39L, CADM4, CADPS2, CALCA, CAMK2A, CAMSAP3, CANT1, CAPG, CAPN5, CAPN9, CARD14, CARMIL2, CASP14, CASP2, CASP7, CASZ1, CBFA2T3, CBLC,
CBR4, CCDC12, CCDC120, CCDC148, CCDC149, CCDC160, CCDC181, CCDC190, CCDC33, CCDC34, CCDC88B, CCDC88C, CCK, CCL20, CCL5, CCN1, CCN5, CCNA2, CCNB1, CCNB2, CCND1, CCND3, CCNF, CCRL2, CCSER1,
CD101, CD14, CD276, CD320, CD55, CD82, CD99L2, CDC123, CDC20, CDC25B, CDC25C, CDC42SE1, CDC45, CDC50B, CDC6, CDCA2, CDCA3, CDCA5, CDCA8, CDH15, CDHR2, CDK1, CDK2AP2, CDK6, CDKN2C,
CDKN3, CEACAM19, CEACAM20, CEBPZOS, CECR2, CEL, CENPA, CENPE, CENPF, CENPH, CENPI, CENPK, CENPM, CENPN, CENPP, CENPS, CENPU, CENPV, CENPW, CEP19, CEP55, CEP85, CERS2, CERS3, CFAP20DC,
CFAP53, CFTR, CGN, CGNL1, CHAD, CHAF1A, CHAF1B, CHCHD10, CHEK1, CHEK2, CHIT1, CHMP6, CHN1, CHRNA9, CHRNB1, CHST10, CHTF18, CIAO2A, CIB1, CIDEA, CIP2A, CIT, CITED1, CITED4, CKAP2,
CKAP2L, CKMT1B, CKS1B, CKS2, CLCA1, CLCA2, CLCN3, CLDN1, CLDN2, CLDN23, CLDN3, CLDN4, CLDN6, CLDN7, CLDN8, CLIC1, CLIC6, CLN6, CLSPN, CLTA, CLU, CMAS, CMC2, CMPK1, CMPK2,
CMTM8, CNMD, CNPPD1, COASY, COBL, COMMD2, COMMD9, COPS3, COPS7B, COPZ1, CORO1B, CORO1C, CORO2A, COXFA4, CPE, CPPED1, CPT2, CPTP, CRABP2, CRACDL, CRACR2B, CRAT, CRB1, CRB3, CREB3L1,
CRELD1, CRIP1, CRIP2, CRYAB, CRYBA4, CRYBG2, CRYL1, CSF3, CSN1S1, CSN2, CSRNP3, CST6, CTSE, CTSH, CUTA, CWH43, CXCL17, CXCL9, CYBA, CYBRD1, CYP17A1, CYP24A1, CYP2F1, CYP39A1, CYP4B1,
CYSRT1, CYSTM1, CYTIP, DACT2, DAPP1, DBF4, DBI, DCAF4, DCLK2, DCPS, DCTN3, DCXR, DDAH1, DDT, DENND1C, DENND2D, DEPDC1, DEPDC1B, DERA, DERL3, DFFA, DHCR7, DHX32, DHX58, DIAPH3,
DKKL1, DLG3, DLGAP5, DLX5, DMKN, DNA2, DNAAF8, DNAJC6, DNAJC9, DNAL4, DNASE2, DNMBP, DNMT1, DOCK2, DOCK8, DPP3, DPP6, DSCC1, DSN1, DTX3L, DTX4, DUOXA1, DUSP16, DUSP8, E2F1,
E2F2, E2F8, EAF2, ECD, ECSCR, ECT2, EDN1, EFCAB11, EFS, EHD1, EHF, EIF2AK3, ELAPOR1, ELF3, ELF5, ELL3, ELOVL6, EML3, ENDOD1, ENPP3, ENPP4, ENPP5, ENTPD6, EPB41, EPB41L4A,
EPB41L4B, EPB41L5, EPCAM, EPHX2, EPHX3, EPN3, EPSTI1, ERBB2, ERBB3, ERBB4, ERCC6L, ERFE, ERICH2, ERICH3, ERMP1, ESCO2, ESM1, ESPL1, ESRP1, ESRP2, ESYT3, ETFA, EVPL, EXO1, EXOC6,
EXTL1, F13A1, F2RL1, FAAH, FADS2, FADS3, FAIM2, FAM107B, FAM110C, FAM111A, FAM174B, FAM178B, FAM221A, FAM234B, FAM241B, FAM3D, FANCA, FANCD2, FANCG, FBP1, FBXO36, FBXO5, FCGBP, FCHO1, FCHSD1,
FDPS, FEN1, FGB, FGD3, FGFBP1, FHIP1A, FHOD1, FIGNL1, FLAD1, FOLR1, FOXA1, FOXA2, FOXC1, FOXI1, FOXM1, FOXN4, FOXQ1, FOXS1, FRMD8, FUT2, FUT9, FYB2, FZR1, GAB2, GABRG3,
GABRP, GAD1, GAK, GALE, GALM, GALNT15, GALNT3, GALNT9, GBA1, GCA, GCK, GDE1, GDF5, GDPD2, GDPD3, GFI1B, GFRA3, GINS1, GINS4, GIPC1, GJB1, GJB2, GJB6, GLB1, GLDC,
GLIPR2, GLMP, GLUL, GM2A, GMDS, GMNN, GMPR, GNA14, GNB2, GNE, GNG7, GOT1, GP1BB, GPATCH3, GPR137C, GPR156, GPR158, GPR15LG, GPSM3, GPX2, GRAMD1B, GRAMD4, GRB10, GRB7, GRHL1,
GRHL3, GRPEL2, GSG1L, GTF3C5, GTSE1, GYG1, GZMA, H1-0, H1-2, H1-5, H2AC25, H3C1, H3C13, H6PD, HACD4, HAGH, HASPIN, HAUS4, HCK, HDAC3, HDDC2, HDHD3, HEBP2, HELLS, HEPACAM2,
HES1, HES6, HEYL, HHIPL2, HID1, HJURP, HLA-DOA, HMBS, HMGB2, HMGN2, HMMR, HOPX, HP, HPGD, HPS1, HROB, HSD11B1, HSD17B12, HSD17B2, HSDL1, HSPA4L, HTATIP2, HTR4, ICA1, IFI27L2,
IFIH1, IFIT2, IFNB1, IFNGR2, IGF2BP1, IGFALS, IGSF5, IGSF8, IKZF1, IL15, IL17RE, IL18R1, IL1RN, IL36RN, ILDR1, INCENP, INHBB, INSL6, INTS10, INTS9, IPCEF1, IQGAP3, IRAK2, IRF7, IRX3,
ISG15, ITGB6, ITIH2, ITIH5, ITPKA, ITPRID1, IVD, JAK3, JAML, KCNAB2, KCND2, KCNH7, KCNH8, KCNJ15, KCNJ9, KCNK16, KCNK5, KCNN4, KCNQ1, KCNQ4, KCNS1, KCTD14, KHSRP, KIAA0319L, KIF11,
KIF14, KIF15, KIF18B, KIF20A, KIF20B, KIF21B, KIF22, KIF23, KIF2C, KIF4A, KIT, KLF6, KLHDC7A, KLHL13, KLHL25, KLK10, KLK11, KLK13, KLK14, KLK7, KLK8, KLK9, KLRG2, KNL1, KNSTRN,
KNTC1, KPNA2, KRT18, KRT19, KRT27, KRT7, KRT8, KRT80, KYAT1, L1CAM, LAD1, LALBA, LAMTOR2, LASP1, LBP, LCP1, LDB3, LDHD, LGALS3, LGALS3BP, LIF, LIG1, LINGO1, LIPA, LIPH,
LLGL2, LMCD1, LMO2, LPCAT1, LPCAT4, LPL, LRG1, LRR1, LRRC1, LRRC26, LRRC42, LRRC75A, LRRC8B, LSM6, LTBP1, LTF, LTK, LURAP1L, LXN, LY6D, LY6E, LY96, LYG1, LYN, LYPLA2,
LYPLAL1, LYRM9, LYZL4, MACC1, MAD2L1, MAD2L2, MADD, MAGEB16, MAL2, MALL, MAN1C1, MANBA, MANSC1, MAP3K11, MAP3K9, MAPK11, MAPK12, MAPK13, MAPKAPK3, MARVELD2, MARVELD3, MASTL, MB, MBD1, MBOAT1,
MCF2L, MCM10, MCM2, MCM3, MCM5, MCM6, MCM7, MED24, MEGF6, MELK, MELTF, METTL26, MFGE8, MFSD12, MFSD6, MFSD6L, MGAM, MGST1, MIEN1, MINDY1, MIS18A, MIS18BP1, MKI67, MLEC, MLKL,
MLPH, MLST8, MMP15, MMS22L, MOV10, MPPED2, MPST, MPV17L2, MPZL3, MROH2A, MRPL14, MRPL28, MRPL34, MRPL37, MRPL40, MRPL53, MRPS21, MRTFA, MSC, MSLN, MTA3, MTHFS, MTHFSD, MTMR14, MTSS2,
MTX2, MUC1, MUC15, MUC20, MUC4, MVD, MX1, MXD3, MYBL2, MYH7B, MYL12B, MYLK2, MYO5B, MYO5C, MYO6, MYOF, MYRFL, MYRIP, MYZAP, NAA40, NAALADL1, NAB2, NADK, NANS, NAPEPLD,
NAV3, NBEAL2, NCALD, NCAPD2, NCAPG, NCAPH, NCBP2AS2, NCMAP, NCOA7, NDC80, NDE1, NECTIN4, NEIL3, NEK2, NELFCD, NEU2, NEURL1B, NFE2L3, NFKBIA, NFKBIE, NGEF, NHERF1, NHSL3, NIPAL1, NIPAL3,
NIPSNAP2, NKD2, NKPD1, NLRX1, NMRAL1, NOL3, NOS2, NOTCH1, NOTCH3, NOXO1, NPAS2, NPNT, NQO1, NRARP, NRM, NSL1, NTN1, NUDT1, NUDT2, NUF2, NUP210, NUPR1, NUSAP1, OAS3, OCLN,
ODAM, ODF2L, OGFOD2, OGFRL1, OIP5, OLAH, OLFM4, OMP, ORAI1, ORMDL1, ORMDL2, OSBPL10, OSBPL7, OSTF1, OTOP1, OVOL1, P2RX2, PACS1, PACSIN3, PADI4, PAFAH2, PAK1IP1, PALD1, PAQR5, PARD6B,
PARP9, PARPBP, PASK, PBK, PC, PCDH1, PCED1B, PCLAF, PDE1C, PDE9A, PDK1, PDLIM1, PDLIM2, PDRG1, PDZK1IP1, PEA15, PEDS1, PFDN1, PFKFB3, PFN2, PGAP3, PGCKA1, PGLYRP1, PGLYRP4, PGP,
PHACTR1, PHACTR3, PHLDB3, PIEZO2, PIF1, PIGR, PIK3AP1, PIK3C2G, PIK3CB, PIK3CG, PIM3, PIMREG, PIP5K1B, PIP5K1C, PKD2L1, PKIG, PKN1, PKP2, PLA2G12A, PLAC1, PLB1, PLCB3, PLCG2, PLCH1, PLEKHA2,
PLEKHA6, PLEKHH3, PLET1, PLIN2, PLK1, PLK3, PLK4, PLPP2, PLPP6, PLSCR2, PLXNB2, PMAIP1, PMF1, PNLIPRP1, PNPLA7, POC1A, PODXL, POF1B, POLD1, POLE, POLQ, POLR2E, POLR3C, POLR3K, POMP,
PON2, PPFIBP2, PPIH, PPL, PPM1H, PPM1J, PPP1CA, PPP1R14D, PPP1R1B, PPP1R42, PPP1R9A, PPT2, PRC1, PRDM16, PRDX2, PRDX3, PRDX5, PRELID2, PREX1, PRIM1, PRKAA2, PRKCH, PRKCZ, PRLR, PROB1,
PRODH, PROM1, PRORP, PROSER2, PRR11, PRR13, PRR15L, PRR5, PRSS22, PRSS8, PRUNE1, PRXL2A, PSAT1, PSMA4, PSMA5, PSMB8, PSMB9, PSMD10, PSMD3, PSRC1, PTAFR, PTDSS2, PTGER1, PTGS1, PTK2B,
PTPN18, PTPN22, PTPRF, PXMP4, PYROXD2, RAB11FIP1, RAB11FIP4, RAB17, RAB1B, RAB29, RAB3A, RAB3D, RAB4A, RAB7B, RAC3, RACGAP1, RAD51, RAD51AP1, RAD51B, RAD54B, RALGPS1, RASAL1, RASEF, RASGEF1A, RASGEF1C,
RASGRF1, RASSF6, RB1, RBBP8NL, RBL1, RBM47, RBP7, RCOR2, REEP4, REEP6, RERG, RESF1, RETREG2, RFC3, RFC4, RFC5, RFTN1, RFWD3, RGS16, RGS20, RGS3, RHBG, RHOV, RHPN2, RIGI,
RIMS3, RIPPLY1, RNASE1, RNASEH2B, RNASEL, RNF125, RNF17, RNF181, RNF183, RNF208, RNF223, RNF5, RNPEP, RPA2, RPA3, RPUSD1, RRM2, RSAD2, RSPO1, RSPO3, RTP4, RUNX3, RUSC1, S100A11, S100A14,
S100A8, S1PR2, SACK1A, SAMD10, SAMD13, SAMHD1, SAP30, SAPCD2, SASS6, SBK3, SBSN, SCARA5, SCARB1, SCGB1A1, SCLY, SCML4, SCNN1B, SCRG1, SCUBE1, SDCBP2, SDF2L1, SDHAF1, SDR42E1, SDSL, SEC11C,
SEC14L2, SEL1L3, SELENOH, SEMA4D, SERINC2, SERINC3, SERINC5, SERTAD4, SFTPD, SGO1, SGO2, SGSM3, SH2D4A, SH3BGRL2, SH3BGRL3, SH3BP1, SH3BP4, SH3KBP1, SH3RF2, SH3YL1, SHANK2, SHBG, SHCBP1, SHISA2, SHISA7,
SHTN1, SIDT1, SIGIRR, SIL1, SKA1, SKA3, SLAIN1, SLC13A2, SLC13A3, SLC15A1, SLC15A2, SLC15A5, SLC16A12, SLC16A5, SLC18A1, SLC1A1, SLC1A4, SLC22A23, SLC25A10, SLC25A18, SLC25A45, SLC25A48, SLC26A1, SLC26A9, SLC27A1,
SLC27A2, SLC28A3, SLC29A3, SLC2A9, SLC31A2, SLC34A2, SLC35A1, SLC35C1, SLC35D2, SLC35H1, SLC37A1, SLC38A6, SLC39A11, SLC44A3, SLC44A4, SLC45A3, SLC46A2, SLC52A2, SLC5A1, SLC5A5, SLC5A8, SLC5A9, SLC67A1, SLC6A14, SLC6A19,
SLC7A4, SLC8B1, SLCO2B1, SMAGP, SMC4, SMIM20, SMIM22, SMIM45, SMOC1, SND1, SNORC, SNTA1, SNX8, SORBS2, SORT1, SOWAHB, SOX11, SOX13, SOX14, SOX6, SP100, SPAG5, SPATA13, SPC24, SPC25,
SPDL1, SPIB, SPINK5, SPINT1, SPINT2, SPIRE2, SPMIP3, SPNS2, SPNS3, SPP1, SPPL2A, SPTB, SPTBN2, SPTLC3, SRCIN1, SRL, SSNA1, SSR2, SSX2IP, ST14, STAMBPL1, STAP2, STARD3, STAT1, STAT5B,
STC1, STEAP3, STIL, STMN1, STPG1, STRA6, STRBP, SULF2, SULT2B1, SUN2, SUSD1, SUSD4, SVIP, SYBU, SYNE4, SYNGR1, SYNGR2, SYTL4, SYTL5, TACC3, TACR3, TACSTD2, TAF6L, TAGAP, TALDO1,
TAP2, TAPBP, TBC1D13, TBC1D31, TBC1D8, TCF19, TCIRG1, TDRKH, TEAD2, TEAD4, TEC, TEDC1, TENM4, TFCP2L1, TGM5, THEM6, THRSP, THSD4, THSD7B, TICRR, TIMELESS, TINAGL1, TINCR, TIPE1, TJP3,
TK1, TKT, TLL2, TLR3, TLR4, TLR5, TMC1, TMC4, TMC5, TMC7, TMCO6, TMEM106A, TMEM106C, TMEM125, TMEM144, TMEM213, TMEM254, TMEM43, TMEM54, TMEM63B, TMEM71, TMEM79, TMPRSS2, TMPRSS4, TMSB4X,
TNC, TNF, TNFAIP2, TNFAIP3, TNFRSF19, TNFSF15, TNIP3, TNK2, TNNT2, TOM1L1, TONSL, TOP2A, TPCN1, TPH1, TPRN, TPX2, TRABD, TRAF1, TRAFD1, TRAIP, TRIB2, TRIM14, TRIM16, TRIM46, TRIM47,
TRIM6, TRIM65, TRIP13, TRMT9B, TROAP, TRPM6, TRPS1, TSC22D4, TSPAN1, TSPAN12, TSPAN14, TSPAN15, TSPAN17, TSPAN33, TSSK4, TST, TTC22, TTC36, TTC39A, TTK, TTLL1, TTLL12, TTLL7, TTPA, TUBB,
TUFT1, TXNDC12, TXNL4B, TYMS, TYRO3, UBALD1, UBALD2, UBD, UBE2C, UCMA, UGT8, UHRF1, ULBP1, UNC119B, UNC13B, UNC5CL, UNC93B1, UPK2, UPK3A, USP18, USP20, USP46, VAMP8, VILL, VIPR1,
VPS33A, VPS37B, VPS51, VSIG10, VTCN1, WASHC5, WBP2, WDR62, WDR72, WDR76, WFDC2, WFDC3, WIPI1, WNT4, WNT5B, WNT7B, XAF1, XDH, ZBTB42, ZBTB7B, ZBTB7C, ZBTB8A, ZC3H12A, ZDHHC24, ZFAND2A,
ZFHX2, ZMIZ2, ZNF367, ZNF467, ZNF521, ZNF605, ZNF706, ZNF750, ZNFX1, ZNRF2, ZSWIM4, ZSWIM5, ZWILCH
